Gene list: CRCGN015_HEPG2_48H:P19
Species: Homo sapiens
Database: Harmonizome dataset Carcinogenome Chemical Perturbation Carcinogenicity Signatures
Description: spironolactone 101.17 um perturbation at 48 h in HEPG2 (Carcinogenome)
Set type: small molecule perturbation
Association: gene-small molecule perturbation associations by differential expression of gene following small molecule perturbation
Measurement: gene expression by L1000 assay

Increased expression (313):
H2BC21 CCDC92 NUDT9 H2BC12 SESN1 ANKRD10 SKIC2 PIP5K1C WDR19 INPP1 PILRB STAP2 SPG7 CASP3 ELAC2 ABCC10 NPIPB5 TMEM50A H2AC19 HECTD3 ZGPAT MAPKBP1 TNFRSF14 IGF2R DSG2
LOC124904942 TIGAR ARFGAP1 XPC NBEAL2 CLCN7 PIK3C2A PIGG CIRSR CALCOCO1 GAK TMEM222 H2AC6 CDPF1 RNF123 SIRT3 COPS7B GOLGA8A ITFG1 YPEL5 IDUA ATG9A OSBPL2 ZYX ABCA7
ILK SGSM2 TSPYL2 PNPLA6 E4F1 SH3TC1 ARL8B ANAPC2 HSD17B11 MAP1LC3B TAF1C MAPK8IP3 DHRS7 SFI1 PIK3IP1 SAFB2 EXOC1 TBC1D3G PLD2 DNTTIP2 IQSEC1 ZBTB48 BORCS8 WDTC1 CEMIP2
SLC26A6 PLA2G4B GCC2 ATG2A CDIP1 DNAJB2 GPC1 CCNL2 EPS8L2 KDM3A TUBG2 ARHGEF16 ASAH1 SPATA20 GRN CDC34 TLCD3A LUC7L OPTN MICAL1 TPCN1 TYK2 FAM193B CLCN6 HEXB
GORASP1 MOSPD1 CAPN10 CTSA AGAP4 DCUN1D2 ABCF3 ZNF358 CCS GLB1 GNL2 GRINA ATP6AP1 ATP6V0D1 NYNRIN CCDC90B MAF DRC4 ATP13A2 WIPI2 ZNF692 SRP14 SH3GL1 ATMIN NAA60
ANKZF1 OS9 H2BC5 FHL2 ARID5A CTSL GDI1 ZDHHC7 CDK10 MAN2B2 PKD1 RAB17 IL21R NPTN ZNF862 CTC1 TSC2 ACADVL CEBPZ PLA2G6 EMC3 TOLLIP PINK1 H2AB2 RGS11
CTNS SPSB3 PPME1 MADD APOE P4HA2 SPHK2 LIN37 TBK1 NOL8 TRAPPC6A DENND2B SMPD2 SACM1L IFT140 CSP2 CDK11A CREG1 CRY2 SLC75A1 LAMTOR3 ITGAV LZTR1 RHBDF1 CISD1
GABARAP ATP6V0C RTL8C GOLGA4 GOLGB1 CHPF2 POLL FAM50A SNRNP70 WFS1 VPS39 CTSD NAPSA DYNC2I1 COLQ MAN2C1 MAEA SHFL LMF1 PGAP6 RAB26 FURIN MYL9 BICRA PRCP
GADD45A EIF4A2 CDC42BPB AP5Z1 ANKRD11 H2AC25 SCRN1 GSTT4 PXDC1 ATG4B SIN3B PLEKHM2 SDF4 IL4R NDEL1 PRKCD MAP1S GALNS F5 GABARAPL2 EIF2B4 CLN3 RAP1GAP2 ABCB6 LSG1
NADSYN1 TRIM3 SPI1 ANKRD37 ADAM9 SCPEP1 GAS6 PBXIP1 CLK3 SLC25A22 HSD17B14 ZNF79 ISG20 MT1H EDN2 KMT2B GOLM1 LYPLA2 IFT20 CBR1 TBC1D10C NSUN5 TNFAIP1 ARAP2 DAGLA
BRDT SCAMP4 GNPDA1 HSPA1A LGMN GBP2 OR10H1 LMF2 TEX14 GBP1 CHPF WDR6 ZRSR2 OFD1 SLC12A7 AXIN1 H2BC4 GTF3C1 DVL3 NDUFS5 SMNDC1 USH1C ABHD4 EPS8L3 GUCY2C
MANBA RRAGC CNN1 POMP ZBTB17 MNMIP1 KLHL2 RAB9A PLXNA3 PRPF3 CACFD1 APBB1 PTPRT CTSF PPIC TP53 RTL8A TERF2IP GNAZ RPS27L TNFRSF6B DDX23 NAGK NUP58 TMEM43
BAMBI GSDME PCSK7 AOPEP RMC1 DHX15 PDCL3 KIAA0513 RNF103 SEC61A2 MEGF6 TUBA4A DTX2

Decreased expression (319):
CDC45, MTERF3, KIF20A, KIF4A, MCM3, MCM10, PEX26, MCM6, DTL, BUB1B, MIS18A, PCCB, LMNB1, CCNA2, THAP11, KIF15, HJURP, NCAPG2, OIP5, MCM5, DLGAP5, FASTKD5, RFC2, GINS1, NEIL3,
FANCI, WDR76, UBR7, BRCA1, MTHFD1, NUCB2, ASF1B, CSE1L, CXADR, CDC6, BORA, CDK2, NCAPH, STMN1, MYBL2, UNG, LBR, ATAD2, DONSON, DMAC2L, CDK1, HERPUD1, RACGAP1, BIRC5, MCM4,
ZNF274, VRK1, ZWILCH, DEPDC1, DUT, TOP2A, TMPO, RFWD3, PGM1, ERCC6L, SNX10, ELOVL6, FAM114A2, USP1, KIF11, CRTAP, RFC3, CENPI, TAF9B, TRIP13, DHFR, CDC7, WDHD1, DNA2, ASPM,
NUCKS1, FIRRM, TTK, ARHGAP11A, DET1, CPNE3, UBE2J1, THAP1, KIF18B, EXO1, FEN1, POLA1, SPC25, CDC20, NUDT21, ZWINT, PRC1, CDT1, NUSAP1, SLC25A40, SKA1, AP5S1, KNTC1, CENPA, GATC,
HMGN2, KIF14, LSM2, DCK, TK1, GINS4, EXOSC2, FBXO5, MCM7, RBMX, CENPE, NUP37, NUDT15, S100P, ZNF134, CCNB1, MTFR1, TPX2, POLA2, NUP62, TADA2A, JRKL, MPHOSPH9, DCLRE1B, ZNF551,
SRSF9, CDC25C, TRDMT1, TTC28, SDF2L1, TRMT5, SLC26A2, HACD3, CLN6, TIPIN, HMGB2, DSCC1, KIFC1, UCHL5, ZMYM4, GINS2, URM1, RRM2, CHAF1B, RRM1, ZFP30, MNAT1, GGCT, BNIP3, CCNB2,
KIF18A, ATAD5, PLK1, MTR, SRBD1, BNIP1, MSH6, ARF6, ZMYM1, HAT1, RCC1, NRIP1, SSR2, IER3, ZNF587B, SNX6, SMC4, SHCBP1, FANCG, GINS3, CEP170, HPRT1, RBM12, TDP1, DARS2,
SFXN1, XPO7, DSN1, CKS1B, ANP32A, RBM12B, MCMBP, PPP2R5E, CSTF2, PLK4, GTF3C4, BUB1, PSAT1, ADSL, GNAQ, HMGCS1, MKI67, FXN, AURKB, HADH, KIAA0586, BLM, NUP155, NPM3, PAICS,
CHEK2, PAFAH1B2, ARB2A, ATL2, PRKDC, AUNIP, PYCR1, BCAT1, GLTP, HEATR1, TOR1A, NUP93, TSPAN7, DCTN4, NUBPL, POLE2, NGRN, GART, MAPK1IP1L, PCLAF, SRP72, DCTPP1, CHAF1A, TFAP4, MTF2,
CDC27, RBL1, DDX10, KBTBD4, STIL, OXCT1, DLST, MIS18BP1, PIMREG, DTYMK, RAB33B, TMED10, RBM14-RBM4, HAUS4, ANAPC1, GTSE1, MRPL15, GPHN, NUP43, ABCE1, CENPN, POLK, FOXM1, RBMS3, TRMT2B,
TIMM50, ZNF652, MAGT1, RAD51, RBM3, POLD1, S100A1, PTPN12, GFPT1, SRMS, RB1, INTS7, MSH2, HIRIP3, CNPY3, URB2, ENTPD7, S100A4, FAM20B, TTF1, CEP55, STK32B, NDC80, DHRS11, CDK6,
RNF41, SET, TOR1AIP2, DNAJC9, SYNE2, NUP205, ATP5MC3, C5, NXPE3, DAND5, MAK16, TIMM9, DEK, GEMIN2, TTC27, CDCA4, PTP4A2, UCK2, SNU13, IDH2, KIF23, TMEM100, HMMR, PRUNE1, UQCRC2,
RPL8, HMBS, LRRC59, AK2, PGAM4, PLPBP, TFDP1, CENPM, PHF2, FCF1, MCTS1, AMMECR1, DOLPP1, CHEK1, SCYL2, BARD1, PTDSS1, PPP6C, PRMT3
